Organism: Homo sapiens
Source: Enrichr library SysMyo Muscle Gene Sets
Set type: genes differentially expressed in disease samples or models against controls
Resource: http://sys-myo.rhcloud.com/

Down-regulated or lower (300):
SHKBP1, PIGX, APOL10B, PDGFB, CMKLR1, ZIK1, MIR19A, TSPAN2, MTFR1L, ANAPC15, GLIPR2, PKNOX2, MEST, NUP62, TRIM47, CDC14B, TARBP2, GRK6, RHBDD2, CH25H, RBM38, YEATS4, SLCO3A1, EPHA3, EYA3,
STK40, DDAH2, ELF4, TMEM179B, TRPV2, GLIPR1, IL17RC, PIGT, PLAGL2, MERTK, ZFP930, MAN2A1, LIMD1, RPS6KB2, WASF1, RELL1, SOX8, TCF7L1, MYBPH, KCNQ4, PBX2, DUSP7, PPP2R2B, AGO2, AP1S1,
TNNT1, ZC3HAV1L, ITGAV, HOXC11, TMEM198B, ARHGAP19, LPAR6, CPOX, CASQ2, CELF1, NME4, CBX5, CGGBP1, TOMM22, NOTCH3, SUMF2, STARD3NL, SYT11, ESPL1, TMED5, PHB1, NRM, CHST3, FAM131B, RNF7,
CDK5R1, CITED1, MLH1, PBX3, SPRYD4, GGA3, H2AZ1, FLAD1, KCTD2, DONSON, SDHAF3, LRRC8A, GET1, SMARCC1, CAVIN4, EFHD2, TMA7, EME1, TMEM41A, INTU, UBOX5, TFB1M, LFNG, SMUG1, EXTL3,
TUBB3, ISCA2, CHORDC1, SREK1IP1, SLC71A1, KCTD20, ASNSD1, MYLK4, SYNPO2, POLR3G, GALE, GOLGA7, HIF1AN, AI987944, PIGU, ACTA1, SUV39H2, DPP3, FZD2, TTLL4, SSX2IP, GM15210, GJA5, ITGB3, GM5481,
AP1M1, XPO4, IGSF9, ACTC1, USP10, CBX2, PPP4C, MGAT1, PDLIM4, PRSS23, PCGF3, ACTN2, SENP2, ARHGAP29, CHST14, LLPH, TIMM17B, CKM, MYOG, GM7809, E2F6, CCL7, FNDC1, SLC25A24, RNF44,
H2AC11, TMPPE, GYS1, H4C3, CDCA5, SNORA70, H2AC4, CDC34, SRF, KCTD5, LPCAT4, RRP1, RABL3, 1700037H04RIK, GJB3, PARP1, SLC16A3, NYNRIN, KLHL12, MED6, CRLF3, SWI5, PKP2, CLP1, RSPO3,
STMN2, DDX19A, PCBP4, H19, TPPP3, E2F2, TMEM123, SPRR2K, D1ERTD448E, GNG5, CA3, 4930429B21RIK, GOLM1, STAG2, SIK1, FXN, NUP54, EEF1D, PCDH18, PNP, TRAM1L1, PLA2G15, NDC1, VPS37C, PLA1A,
CCNF, TLNRD1, STRA6, LYPD6, TMEM216, ANP32E, E2F5, CABLES2, SPC25, B3GNT5, TBC1D13, CDC25B, ATOH8, GM10343, MAGT1, DCAF15, NME6, CDIPT, PDPR, ATP2B4, RP9, ADI1, TRAPPC1, MARK4, UHMK1,
CERCAM, RCOR2, KLHL31, PRDM4, GJB2, SLC25A4, TSPAN18, BAALC, ADAM10, ITPRIPL1, SP3, TGDS, ZDHHC24, GM10033, TK1, B3GAT3, GATM, TTI1, ATG9A, AHCY, SLC35B4, TPCN1, CAPN6, LMCD1, CMAS,
DPAGT1, BIRC5, SOX11, H2AC8, AGPAT1, PEG10, CMAHP, SETDB1, PFKL, RHNO1, MAPKAPK5, SYNPO2L, TIMP3, ZNF568, MMP11, NAA40, GM10856, BC052040, IGF2BP2, CASD1, SERTAD2, PSMD10, KIF21B, HEYL, ST8SIA2,
ANKRD49, 9030624G23RIK, PYGO2, PRKAR2A, DICER1, TSTD3P, TAB2, LIX1, NRAS, HYAL2, EDN1, SSC5D, CXCR4, CIAO2A, FGF11, DUSP9, GM8773, RASSF7, NUP88, SNORD68, CDK8, CLCN5, LMNB2, RASL11B, ZDHHC12

Gene list: MGS296 C2c12 myoblast overexpression miRLet7b v control GSE26764
Study: GSE26764
